Nizofenone
Homo sapiens, Enrichr library LINCS L1000 Chem Pert Consensus Sigs

Set type: genes differentially expressed after treatment with a drug or compound
Resource: https://maayanlab.cloud/sigcom-lincs/#/Download

Up-regulated or higher (244):
ACO1, ADAMDEC1, ADAMTS1, ADCY1, ADH1B, ADIPOR2, AKR1B1, ALCAM, ALOX5, APBB2, APLP2, APMAP, ARCN1, ARL8B, ARNT2, ASAP2, ASPH, ATP2A3, BCL6, BEX4, BHLHE41, CADM1, CANT1, CASP3, CCDC86,
CCL4, CCL5, CCL8, CCNF, CD177, CD40, CD59, CD83, CD8A, CDC20, CDC50A, CDCP1, CEACAM1, CEP57, CHEK1, CHGA, CHGB, CHI3L1, CHI3L2, CHST2, CLIC3, CLTA, CNR1, COBLL1, COCH,
COL15A1, COL6A2, CREB1, CRISPLD2, CTPS1, CXCL10, CXCL11, CXCL9, DCAF10, DHTKD1, DIRAS3, DNAJA1, DNAJB6, DUSP5, EFHD1, ELF5, ELOVL5, ENPP2, EPB41L4B, FASN, FEN1, FGL2, FOXF2, FUT9, FXYD3,
G0S2, GALNT3, GANAB, GATA2, GDI2, GNAS, GNLY, GPD1L, GPER1, GPNMB, GPX3, GREM1, GRIA2, GRWD1, GSDME, GSTT1, GUCY1A1, GZMA, GZMB, HBB, HILPDA, HK2, HLA-DPA1, HMGN2, HSPA4,
HSPH1, IDO1, IFRD2, IGFBP5, IL1B, IL1RN, INPP5A, IRF8, IVNS1ABP, KANK1, KCTD14, KLRK1, KRT18, KRT19, KYNU, LEF1, LGALS1, LRP4, LTF, LYST, MAGEA4, MAMLD1, MAN2A1, MAP3K5, MAPKAPK2,
MARCKSL1, MCM2, MCTP1, MED13, MELK, MET, MMP1, MMP12, MMP3, MNDA, MOCOS, MPZL2, MRPS16, MYBL1, MYLK, NID1, NR3C1, NR4A2, NT5DC2, OGFOD3, OLFM4, PARM1, PARP8, PAX6, PBX3,
PCCB, PCP4, PDE8B, PDHX, PDZRN3, PEA15, PER3, PEX11A, PHACTR2, PICALM, PKM, PLAT, PLEK, PLIN2, PLOD2, PLPP3, PLVAP, PMP22, POU2AF1, PPP1R3C, PRF1, PRKCA, PRMT1, PRPF19, PSAP,
PSCA, PSMG1, PUM3, QPRT, RAB38, RAMP3, RARRES1, RASA1, REG1A, REG3A, REPIN1, RHOBTB3, RNF128, RNF144A, RNF167, ROCK2, RRAS2, RRM2, S100A10, S100A14, S100A8, SC5D, SCG2, SCUBE2, SDCBP,
SHOX2, SIDT2, SIK3, SLC24A3, SLC26A3, SLC29A1, SLC37A4, SLC43A3, SLC5A6, SLC7A5, SNX10, SOX11, SOX13, SPEN, SPIB, SPOCK1, SRPRA, STAT1, STC1, STK26, SUPV3L1, TAX1BP3, TFAP2C, TFF1, TGFB1,
TGM2, TIAM1, TMEM158, TMPRSS2, TNIP1, TPD52L1, TPP1, TRAPPC3, UCP2, UGT2B17, USP13, USP18, VLDLR, VPS26A, YME1L1, YWHAQ, ZIC1, ZNF232, ZWINT

Down-regulated or lower (248):
CLEC11A, MUC4, ITGAV, PDGFRL, NPIPB3, FABP3, C7, RPL26L1, RPL36, CLIC5, STK10, CTSG, VNN1, IL6ST, GSTO1, ASRGL1, FGA, NOL3, GMFG, IFT20, MICAL2, STAB1, ZNF652, NOTCH2NLA, HPGD,
F2R, TCF7, BPHL, CALML3, FKBP5, LSM5, UGCG, RALY, ARG1, IPO13, CA12, DCLK1, COL2A1, GSTP1, OPHN1, FBXO11, MFAP2, CYTL1, MSLN, TUBA4A, MYOM2, HSD17B11, GNAI1, MRTFB, IGF2BP3,
NFU1, PDE4D, UPK1B, CCN2, COLEC11, TSNAX, MLF1, NQO2, STUB1, LAP3, AREG, TUBB2A, DPEP1, ZNF423, DEFB1, MRPL13, FBN2, NUP85, SNCA, MTUS1, LCE2B, BMP2, SNRPG, KDM3A, PRUNE2,
RPS27L, IER3IP1, CNIH4, ICAM2, THBS1, TSPAN5, BDNF, CIAO3, FLG, CHL1, FLNC, NCALD, CCL20, TFPI, OAT, GAMT, UQCRH, DPY19L1, HTRA1, MFAP3L, EAPP, RBM34, DSC1, VAMP8, SLC75A1,
PTX3, NRIP3, NR2C1, CXCL14, WASHC4, GPX2, LGALS4, RGS4, KRT2, ETS2, CILP, SPINK1, NDUFB7, TPPP3, SYT1, ELOB, AK5, CEACAM5, TNFAIP3, ESR1, PPP1R2, HMG20B, MBOAT7, NCK2, GOLT1B,
GOLM1, IGFBP2, CLEC2B, KLK7, COL5A2, LRRC17, F2RL1, RIPOR2, CXCL2, RAB11A, ENC1, CALML5, ABLIM1, COX7B, WSB1, IMPA2, PHYH, ITM2C, AKR1C3, ZNF721, ADGRE5, HOPX, LIMS1, PLIN3, IFNGR1,
SCNN1A, NBEAL2, LAPTM4B, TXNDC9, SPINK2, FGB, RPS4Y1, NPR3, GYPC, FABP4, PFDN4, RB1CC1, SNAP25, ABCC5, NNMT, PIGG, KRT1, DOK5, CD55, NDUFAB1, TUBA1A, NTS, PCSK6, DUSP11, EZR,
PRODH, DMAC2L, LCN2, FYB1, CD52, RPS26, DIP2A, IFT57, PIR, TNNT1, TNNI2, SELPLG, SULT1A1, CXCL8, DAPK1, ASS1, ELK3, P3H1, ITGA5, DLK1, RAB40B, CXCL3, ATP5ME, CLU, CDC42,
KLF6, DEF6, RGS10, PLS3, HAMP, SELENOW, ACYP2, GOLGA8A, NME5, BIN1, HAL, TXN, ID4, TNFRSF25, COPZ2, OSER1, SRPX2, BMP4, NAT1, MECOM, RSL24D1, PPP3R1, TMEM63A, IDE, BGN,
COX7A2, AKAP12, ADD3, NMU, DSG1, PROM1, QPCT, ADAM9, NOTCH1, FGFR1, BBIP1, GRAMD1C, OSBPL1A, FST, SLC17A7, GUK1, RBP4, ACTA2, MAFF, KRT23, GOT1, EMX2, GAS6
